Silenced gene: GTF2IRD2
Species: Homo sapiens
Database: CM4AI KOLF21J CRISPRi Gene Perturbation Atlas, Harmonizome

Up-regulated genes (202):
PRPH, S100A14, PABPC1L2A, OR2D3, GSTT2, KL, TEX29, TPH1, TTLL2, MAGEB1, INSM1, ABCA10, ABO, C1QTNF9B, LAMB3, CDKN2B, SPMIP11, PCDHGB3, ACVR2B, MRPL20, KCNJ4, DISP1, LPGAT1, PARPBP, DMBX1,
TYRO3, TRPM8, RIBC1, FAM209B, MKRN3, C1orf141, CAMK2B, CFAP45, DDX4, BDKRB2, KLF2, PHF21B, CNGB3, CYP2E1, ZIC4, PRRX1, FOXE3, GZF1, CAGE1, SCNN1G, CABP1, NR0B1, PYROXD1, AICDA, TM2D1,
FAM81B, PALM, CPNE9, FGF7, TEX36, OOSP1, ADIRF, C5orf22, CHRM4, PRSS54, GGN, TBC1D10C, ZPLD1, ADAM21, TGM1, ZMYND10, TCAIM, ADAM7, NETO1, THTPA, POU3F2, SPATA31E1, CLDN9, CHRNA1, QNG1,
MAL, ORMDL2, MT1A, GJB3, MYCT1, MEI1, GOLGA6A, DPY19L3, SOS1, MYEOV, PCDHGA12, GMFG, DEFB1, CACNG1, SGCG, GCDH, SCPPPQ1, ZNF699, ITGA10, UBTD2, NOS1, WDR70, C6orf58, MAFK, TARM1,
DMP1, TREM2, STYXL2, FBN1, NR4A3, SERPINE1, CHRNA6, CIAO1, AKR1C4, ICAM5, AIRE, ANKRD33, GNG13, BRCA1, DDX53, BRICD5, CCR7, ZNF35, DRC1, FAIM2, TSKS, TMEM131, PLA2G2A, GZMM, IQANK1,
TRIM10, CYS1, CMIP, GCM2, DLX4, CMPK2, NCBP2L, GNB3, MYBPHL, SLC6A4, PRR4, SOWAHB, LEKR1, TMPRSS9, MIB1, CTRB1, USP26, EXTL1, P2RX6, SLC30A4, PRDM12, PRM1, CD3E, UGT1A8, CPHXL2,
PGAM4, ICAM4, IFT140, IL2RG, CFB, GPR26, PHF24, FNDC9, SERPINB3, MIB2, SERBP1, KLHDC1, GDF10, CHD5, NMBR, GPR62, KCNE1, LRRC55, SPAG6, ZP1, C18orf63, PTH1R, LHX2, IGSF1, PASD1,
MS4A13, SST, ITPRID2, GPRIN1, NUTM2D, COL7A1, PLVAP, SOX18, SH2D4B, CPA3, UBR7, PCDHB4, APOL4, PECAM1, SCN3A, SLC22A10, DGCR8, C2CD4B, SAV1, NTRK2, FRG2C, SLC45A2, OOSP4A, MYO1C, SLC6A20,
CXCR6, CWH43
